# Tucidinostat_NCI-H1792

Organism: Homo sapiens
Source: Harmonizome dataset Tahoe Therapeutics Tahoe 100M Perturbation Atlas
Set type: drug perturbation
Association: gene-drug perturbation associations by differential expression of gene following drug perturbation
Measurement: gene expression by RNA-seq

Tucidinostat perturbation in NCI-H1792 cell line (Tahoe Therapeutics)

Increased expression (100):
GRB10 IGFBP3 FN1 ITPR1 ABTB2 NRG1 CXCL8 PTGS2 GBE1 CAMK1D NHS HMGA2 MAGI2 FAM20C DOCK5 LRMDA PHLDA1 COL7A1 INTS6 SYT1 WLS MAML3 AUTS2 GALNT18 NEBL
LOXL2 ZSWIM6 AADAC ITGB3 PLOD2 MEF2A PSD3 PTPRB RHCG CCSER1 EFCAB13 FTH1 SYNE2 ATXN1 NFATC2 PLIN2 MTSS1 FBN1 SLC44A5 BHLHE40 CDK14 FOSB FLRT2 GLIS3 TNS1
MSRB3 ERRFI1 GAREM1 TPST1 TGFB1 ZFYVE28 NAV1 GRIK5 HMCN1 H1-0 GREB1L ANGPTL4 RIMS2 NCOR2 TMTC1 SERPINE2 CNIH3 HDAC4 KCNMA1 AVIL ABL2 FAM219A ERN1 FOS MECOM
CDH13 DST SKIL EGLN3 PDGFB COL8A1 POU6F2 PALLD BICC1 ERBB4 SLC5A3 SLIT2 THRB CA12 SVIL RPL4 PCNX2 TIMP3 DOCK3 AGAP1 ZNF804A PCSK5 CLMN FRMD6 GABRE

Decreased expression (100):
- NAMPT (nicotinamide phosphoribosyltransferase)
- HSP90B1 (heat shock protein 90 beta family member 1)
- GAPDH (glyceraldehyde-3-phosphate dehydrogenase)
- TMSB10 (thymosin beta 10)
- GOLGA4 (golgin A4)
- HIF1A (hypoxia inducible factor 1 subunit alpha)
- VIM (vimentin)
- RBM39 (RNA binding motif protein 39)
- USP34 (ubiquitin specific peptidase 34)
- RICTOR (RPTOR independent companion of MTOR complex 2)
- KDM2A (lysine demethylase 2A)
- HSPA5 (heat shock protein family A (Hsp70) member 5)
- FTL (ferritin light chain)
- PTMA (prothymosin alpha)
- MT2A (metallothionein 2A)
- ELL2 (elongation factor for RNA polymerase II 2)
- PCBP2 (poly(rC) binding protein 2)
- ITGB1 (integrin subunit beta 1)
- EIF1 (eukaryotic translation initiation factor 1)
- PRRC2C (proline rich coiled-coil 2C)
- RBMS3 (RNA binding motif single stranded interacting protein 3)
- KDM3A (lysine demethylase 3A)
- KMT2C (lysine methyltransferase 2C)
- LMAN1 (lectin, mannose binding 1)
- PABPC1 (poly(A) binding protein cytoplasmic 1)
- OGA (O-GlcNAcase)
- HSP90AB1 (heat shock protein 90 alpha family class B member 1)
- FNDC3B (fibronectin type III domain containing 3B)
- CTNND1 (catenin delta 1)
- PTPN12 (protein tyrosine phosphatase non-receptor type 12)
- OSMR (oncostatin M receptor)
- ACTR2 (actin related protein 2)
- NPC1 (NPC intracellular cholesterol transporter 1)
- AKAP9 (A-kinase anchoring protein 9)
- PDIA3 (protein disulfide isomerase family A member 3)
- CD44 (CD44 molecule (IN blood group))
- NIPBL (NIPBL cohesin loading factor)
- B2M (beta-2-microglobulin)
- SPAG9 (sperm associated antigen 9)
- UBA6 (ubiquitin like modifier activating enzyme 6)
- SERPINE1 (serpin family E member 1)
- RPLP1 (ribosomal protein lateral stalk subunit P1)
- TFPI (tissue factor pathway inhibitor)
- ARHGAP5 (Rho GTPase activating protein 5)
- NRP1 (neuropilin 1)
- SMAD3 (SMAD family member 3)
- CANX (calnexin)
- RPS19 (ribosomal protein S19)
- SBF2 (SET binding factor 2)
- ZNF292 (zinc finger protein 292)
- RPS21 (ribosomal protein S21)
- COXFA4L3 (cytochrome c oxidase associated subunit FA4L3)
- PARD3 (par-3 family cell polarity regulator)
- COG5 (component of oligomeric golgi complex 5)
- ITCH (itchy E3 ubiquitin protein ligase)
- TFPI2 (tissue factor pathway inhibitor 2)
- TPT1 (tumor protein, translationally-controlled 1)
- MAP3K2 (mitogen-activated protein kinase kinase kinase 2)
- KIF5B (kinesin family member 5B)
- RBPJ (recombination signal binding protein for immunoglobulin kappa J region)
- RAP1B (RAP1B, member of RAS oncogene family)
- MAP4K4 (mitogen-activated protein kinase kinase kinase kinase 4)
- STAT1 (signal transducer and activator of transcription 1)
- BIRC6 (baculoviral IAP repeat containing 6)
- NF1 (neurofibromin 1)
- SPRED2 (sprouty related EVH1 domain containing 2)
- WSB1 (WD repeat and SOCS box containing 1)
- PCNX1 (pecanex 1)
- PJA2 (praja ring finger ubiquitin ligase 2)
- XPO1 (exportin 1)
- GALNT2 (polypeptide N-acetylgalactosaminyltransferase 2)
- RB1CC1 (RB1 inducible coiled-coil 1)
- RIOK3 (RIO kinase 3)
- AKAP13 (A-kinase anchoring protein 13)
- GLG1 (golgi glycoprotein 1)
- ATP13A3 (ATPase 13A3)
- ARID4B (AT-rich interaction domain 4B)
- CNOT2 (CCR4-NOT transcription complex subunit 2)
- CLTC (clathrin heavy chain)
- EEF2 (eukaryotic translation elongation factor 2)
- ROCK1 (Rho associated coiled-coil containing protein kinase 1)
- MARCHF6 (membrane associated ring-CH-type finger 6)
- LRRFIP1 (LRR binding FLII interacting protein 1)
- ERO1A (endoplasmic reticulum oxidoreductase 1 alpha)
- CALR (calreticulin)
- BASP1 (brain abundant membrane attached signal protein 1)
- P4HB (prolyl 4-hydroxylase subunit beta)
- WDR45B (WD repeat domain 45B)
- JMJD1C (jumonji domain containing 1C)
- WAC (WW domain containing adaptor with coiled-coil)
- TM4SF1 (transmembrane 4 L six family member 1)
- ZMYND8 (zinc finger MYND-type containing 8)
- NUCKS1 (nuclear casein kinase and cyclin dependent kinase substrate 1)
- NBAS (NBAS subunit of NRZ tethering complex)
- KTN1 (kinectin 1)
- RBM25 (RNA binding motif protein 25)
- TAF1D (TATA-box binding protein associated factor, RNA polymerase I subunit D)
- TXNRD1 (thioredoxin reductase 1)
- RAB1A (RAB1A, member RAS oncogene family)
- RPL35A (ribosomal protein L35a)
